Gene list: CCND1
Species: Homo sapiens
Database: Harmonizome dataset LINCS L1000 CMAP CRISPR Knockout Consensus Signatures
Description: cyclin D1. The protein encoded by this gene belongs to the highly conserved cyclin family, whose members are characterized by a dramatic periodicity in protein abundance throughout the cell cycle. Cyclins function as regulators of CDK kinases. Different cyclins exhibit distinct expression and degradation patterns which contribute to the temporal coordination of each mitotic event. This cyclin forms a complex with and functions as a regulatory subunit of CDK4 or CDK6, whose activity is required for cell cycle G1/S transition. This protein has been shown to interact with tumor suppressor protein Rb and the expression of this gene is regulated positively by Rb. Mutations, amplification and overexpression of this gene, which alters cell cycle progression, are observed frequently in a variety of tumors and may contribute to tumorigenesis. [provided by RefSeq, Jul 2008] (NCBI Entrez Gene Database, 595)
Link: https://ncbi.nlm.nih.gov/gene/595
Set type: gene perturbation
Association: gene-gene associations by differential expression of gene A following perturbation of gene B
Measurement: gene expression by L1000 assay

Increased expression (249):
TLR4, CARMIL1, CXCL14, RGS4, JCHAIN, PAK1, GPER1, CYP1B1, IDE, SPINK2, CNTN1, ALCAM, TIMM9, GREM1, PLAT, PENK, NR3C1, NUDT9, IL1B, GPNMB, GEM, EREG, IFI30, MCTP1, LPAR1,
ITGB1BP1, COL6A3, KRT14, ACP5, MS4A1, LY96, WDTC1, PLCB1, KRT6A, CPA3, GALNT2, IGFBP6, SIRT3, AKR1C2, TXNDC9, NTRK2, CSTA, RCAN1, IL1RN, AKR1B10, GUCY1A1, EYA1, EIF2S3, POU2AF1, COL6A1,
MAFB, TUBB6, LAMC2, THBD, CDH11, GULP1, PLXNC1, LAMB3, DACH1, MMP2, SERPINB4, FOXG1, DIPK1A, RBM34, DPYD, DRAM1, FCGR2B, LTBP2, COL1A1, FKBP10, TPBG, SLC1A1, CXCL6, MEF2C, SIRPA,
ITGAE, PLK2, GPC4, ARPP21, KCTD12, OSBPL10, S100P, COL6A2, ACOT9, NNMT, MFAP3L, THBS2, KRT17, IL6, RIN2, CEL, ABCC5, LAMA2, PPP3CA, SEMA3C, SLC2A5, COL4A5, EIF4G3, DCN, PRR16,
SDS, RAB13, CXCL13, TNC, CXCL1, JAG1, PCDH9, CTNND1, TPM2, ADAM12, VNN1, EHD3, PTGIS, ZFHX4, SERPINB3, MAGED1, TP63, TLE1, CTBP2, NRGN, RAB40B, HSPH1, SIX2, LUM, ARMCX2,
TRAPPC3, DEGS1, SEL1L3, CALHM2, CD52, MAP3K5, DUSP3, TGM2, FLT3, STK10, RFTN1, OPN3, ANO3, S100A7, MMP19, ADAMTS1, ROBO1, LDB2, DNASE2, PLIN3, MICU2, HAL, ARMCX3, BST2, PTGES,
GNPTAB, SPRR1B, PLEK, LEPR, CXCL12, PRAF2, FBN1, TSNAX, STUB1, CLCA2, TRPS1, FLRT3, CD81, RNF167, HES1, CA12, SULF1, PHACTR1, BMP2, RIPOR2, RGS3, SPINT2, TMEM47, CD84, GLIPR1,
SRD5A1, TNFAIP6, CRABP2, DST, SERPINF1, TRIM8, DDN, TPST2, TAC1, CASK, GFPT2, EXOSC4, AK5, ITFG1, CD36, DSE, SH3BGRL, BIN1, DUSP7, G3BP1, CHST11, DPYSL2, ELK3, PAPSS2, SFN,
ALDH1A3, METRN, PLEKHA5, RGS14, RABAC1, MAP7, CH25H, ZEB2, POPDC3, IL13RA2, MN1, HGF, SLPI, NAT1, SPOCK1, CSGALNACT1, ARHGEF3, CASP2, ITGA8, PPARG, LHFPL2, CTSW, COL5A1, FKBP11, SP110,
AUTS2, AIM2, STAB1, MFAP4, MZB1, NAV3, AGTR1, SNAI2, TRAF5, KRT6B, LTBP1, HSPA8, PTGDS, ABR, OSBPL8, PDP1, GALNT7, MTARC2, RAB6A, GSTP1, SASH3, ARL6IP5, CLEC7A, KCNJ4

Decreased expression (250):
E2F2, TMSB15A, CDKN2C, BEX1, NRCAM, RGCC, CA2, PROM1, SERPINA5, DHDDS, EIF1AY, TSPAN12, COQ8A, ST18, PIK3R3, IVNS1ABP, CEACAM1, MDFIC, CHKB, DHRS2, AZGP1, LGALS13, DNAJA3, SCGB2A1, ELOVL2,
ALDH1A1, FABP7, LSM5, CASP10, MAMLD1, MMP11, VTCN1, PODXL, PDZK1, PEG3, CXADR, KRT8, NHERF1, KCNJ16, HLA-DQA1, EXPH5, KDM5D, CAMK2N1, LEF1, MTUS1, CITED2, F3, SLC47A1, RHOBTB3, RNH1,
SCGB1D2, ATP6V0E2, ST6GALNAC2, REEP1, CANT1, SLC4A4, MARCKSL1, TCP1, PTCH1, ELANE, PAXBP1, CES1, FXYD6, KIF20A, H1-2, ESPL1, IL17RB, TLE2, TIMP3, FCGBP, ZBTB20, A2M, COL15A1, IGFBP5, PRC1,
GPR161, TMEM255A, PGAM1, PNMA8A, S100A10, CD83, ATF3, PGF, CP, SORBS3, DLD, PTPRN2, DDX3Y, KIF1B, HHEX, SNAP25, ID4, HOXB7, AQP1, RNF138, AGT, ANKHD1, SCD, FAF1, PRTN3,
ID3, CDC20, DDX42, STXBP6, SLC38A1, SSPN, HNRNPH3, CRYBG1, NCAPD3, AFDN-DT, EZR, TADA2A, SCGN, FAM169A, PAGE4, ACAD8, SPR, PELI1, ARID4A, ALB, LGR5, KCNK3, MED28, RNF128, GOLM1,
ATP1A2, HSD11B2, CRIP1, DIRAS2, SPARCL1, CD93, RASGRP1, AK4, CADM1, FGFR3, KDM3A, PSAT1, PLPPR1, MPPED2, REV3L, SNX10, CRIP2, WFDC1, EGF, INSM1, MT1F, WTAP, GREB1, RIPK4, ANP32E,
CBS, TMEM158, KRT23, PPP1R13B, OLFM4, ENPEP, PSMB1, TPPP3, STAT5B, HILPDA, HPGDS, IQGAP2, PPP2CB, CD44, TXN, GOLT1B, EPHX2, PTGER4, APOH, AHSG, CROCCP2, SERPINA7, ACTA2, PHLPP1, GLUD1,
PDE9A, NEUROD1, EPAS1, TSPAN7, COL18A1, GNE, ESM1, RAB33A, SEPTIN4, CIB2, HNRNPD, EIF5A, NEDD9, EPHX1, TFF3, H1-10, FOLR1, PRG2, HMGN1, SLC37A4, CCNE2, PRKD3, NME4, HPSE, HMGB2,
P3H2, CTNNBL1, SLC39A14, LGR4, INHBB, AUH, TAL1, ADCY1, TBP, ANXA3, CHGB, PAX6, CYP1A1, PTPN6, DMD, SERPINA1, HK2, NR4A2, GMPR, SNCA, CTDSP2, APBB2, PMP2, RNPEP, YES1,
MAPRE1, TENM1, MAGOH, EPS8, PTGER3, ACAT2, PRP4K, TUBB2B, CEACAM8, ARHGAP29, FERMT2, ME2, UNC13B, ALDH3A1, TLCD3A, DCXR, SGCG, TMEM14B, CDC45, APOA2, POLR2I, ARRB2, NID1, APOLD1, PHLDA1
